Organism: Homo sapiens
Source: Harmonizome dataset LINCS L1000 CMAP Signatures of Differentially Expressed Genes for Small Molecules
Set type: small molecule perturbation
Association: gene-small molecule associations by differential expression of gene following small molecule perturbation
Measurement: gene expression by L1000 assay

Increased expression (32):
DEFB1, CXCR4, CENPE, AKR1C1, PPP1R15A, HMG20B, TSC22D3, TMSB15A, BZW2, PHGDH, WIPI1, CXCL5, KRT15, PIR, SQSTM1, AKAP12, AKR1C2, SIK1, AKR1C3, MSMB, SLC7A11, GPRC5A, CRISP3, SERPINA3, RGCC,
LCN2, BLVRB, 1060P11.3, KDELR3, CLGN, HMOX1, PPP3CB

Decreased expression (63):
DKK3 CD200 KCND3 ATP6V0E1 PEG3 COQ8A PGAM1 CPE VCAN EMP3 AK4 CXADR CHN1 FOS NPTX1 BEX1 NELL2 TF SERPINA1 RPS11 PLOD2 FHL1 PID1 SMYD2 KCNMA1
TPPP3 COL3A1 POSTN DDX3Y VSNL1 ITM2A HAPLN1 SPARC CHN2 CEACAM6 H4C3 ENO1 CDC42EP3 GTPBP8 RGS5 SLC16A1 DUSP6 RBM34 PTMA CCND2 TGFBI L1TD1 LEFTY1 S100A10 MSH6
CDH2 SFRP1 NUTF2 FGFR3 IGHM QPRT FAM162A COL5A2 JAG1 RARRES2 CCL2 AMIGO2 RBP1

Set: BRD-K36740062_GSK-1070916_HCC515_24_h_3.33_um
